Set: furegrelate
Species: Homo sapiens
Database: Harmonizome dataset LINCS L1000 CMAP Chemical Perturbation Consensus Signatures
Set type: small molecule perturbation
Association: gene-small molecule associations by differential expression of gene following small molecule perturbation
Measurement: gene expression by L1000 assay

Increased expression (315):
SRRD, THAP7, TEAD4, UTF1, TACO1, PIMREG, MCAT, PREB, G6PC3, TRMT2A, PSMC3IP, THOC5, MAGIX, FAM120C, PNLIPRP2, SCO2, DRD3, SGF29, SHH, DDO, ZNF232, EIF3G, MAGEB1, CHST10, HYI,
PPY2P, PLA2G10, AZGP1P1, DXO, SPECC1L, JMJD4, ZNF142, CDKL5, DGCR5, BRSK2, HIRIP3, PAX6, KIAA1614, KL, TRIM46, SLC49A3, METTL22, FZD2, HJURP, CC2D2B, SCAMP4, GRWD1, SLC25A6, GMPPA, TRNAU1AP,
DGCR8, CNP, MTG1, PSORS1C1, REXO4, CCHCR1, IER2, LHX5, GPR25, TRIM3, ARR3, PLBD1, H3-4, MCM5, TWNK, MYRIP, NDUFA9, MAPK4, UGT2A3, DSN1, KCNQ2, DPM2, PPDPF, ADM, GDNF,
RHBDL1, NACAD, NAA80, SLC26A3, FGFR4, RSPH6A, ZNF593, PPY, H2AC8, GPR176, SAP30BP, RASSF1, RGS12, DRD4, RPL23AP7, WNT1, TPD52L2, WNT3, DHFRP3, GCAT, PCGF1, CA4, ZC4H2, MRM3, TPH1,
RTCB, NUDT1, NOC4L, MAN1B1, EPHA7, LINC01565, ZNF668, FBXL15, EMC9, GNRH2, TAPBPL, FBXL18, SCNN1D, CPLX2, ABHD8, ASPSCR1, TMEM222, PRKRIP1, MED16, SLC13A2, ARSA, SLC6A9, ADGRB2, GAK, PRMT8,
RXFP3, CLPS, TRMU, TRAIP, FAM110D, FGF8, CLDN11, RNF25, CA5BP1, ZBTB7C, ALOX12B, AURKB, FOXF2, MRPL28, PMFBP1, MTRF1L, CRACDL, ADGRV1, WDR25, BTD, SLC5A6, KCNK12, MLST8, PDE6C, PIGQ,
GALR3, FBXL8, AP5S1, KPTN, PTPA, PEX10, BPY2, FOXM1, ZNF391, REG1A, NEUROD2, PBOV1, PPP4R3B, FGF2, CNGA3, CTNND2, WRAP53, SLC25A31, BOK, LBX1, XPO4, INSRR, PACS2, CDADC1, PPCDC,
USP5, TIMM8A, TMEM39B, DECR2, CELA2A, CCDC85C, SDF4, KCNV2, EMC6, PRRX2, NT5M, C9orf40, C10orf88, YWHAH-AS1, KCNE1, RYR3, HRC, GRIK1, CCDC82, ANGPT4, PHB2, HOXB8, PES1, URB1, ZNF674,
MAGEB2, CAPN9, ROGDI, AIRIM, FAM3A, CHPF, IFNA2, ZBED1, NHLH1, ZNF771, PIN1P1, HHIPL2, VSX1, MOS, SUV39H2, TARBP2, KCNC2, IFI35, SLC47A1, TIMCC, KRT33A, MBD3, COQ4, RGS11, RARS2,
H3C1, ATXN7L1, SSTR2, SLC19A1, CLCA3P, ADAMTSL2, AGRP, TRHDE, PTOV1, ZSCAN12, SLC25A42, GINS3, MAGEC3, SORBS3, DOT1L, AP3S2, DMP1, ZNHIT2, POU6F2, NOP2, FKBP8, PRLH, ZFP36L1, GABRG2, THAP4,
AP4M1, ZNF234, H2BC17, MRPL46, TPI1, PDIA2, TUBD1, GTSE1, LMF2, EEF1D, DNAJC28, NOC3L, PPP1R37, SLC22A2, RAD51B, PTDSS2, GNRHR, FANCC, TEX41, H2AP, SLC6A14, CBLL1, PRMT7, UTS2, NUBP2,
KIF18A, HEXA-AS1, GPR39, TXNRD2, PRKAR1B, CCNF, MRPS11, FOXL1, KCNK13, TMEM268, WDR45, CTRC, ARSF, FAM186A, DTYMK, MCRS1, TAS2R9, LZTR1, ABCD2, GRIN2D, SMIM2, TLL1, SURF2, DDRGK1, SLC13A1,
SCAND1, CKAP4, PLAAT2, BRCA1, CCAR2, PAIP2B, ADGB, TSSC4, TYMP, DNAJB12, DDX31, RAB30, SYTL2, TMEM11, CHEK2

Decreased expression (217):
LGALS8, SELENOP, SCAMP1, UXT, PTPRC, ARL6IP5, NDUFV2, PIK3CA, RAB2A, NNT, ARL2BP, AHCYL1, IFNGR1, ALDOC, HADHB, PTPN1, LYVE1, UBA6, DENND1C, KIDINS220, DLG1, RSRC1, SCP2, DEFB1, CPT1A,
ELF1, SELL, CP, MYCBP2, PRRC1, CLDND1, GNAI3, CYP1A2, YES1, WASHC5, TWSG1, STK17B, BAMBI, VAMP7, BDH1, FGB, PAX8, NCOA3, B2M, DAZAP2, SHANK2, NMD3, B3GNT2, RAB6A, LMAN1,
ATP6V1C1, LRP12, RNF19A, POLR2K, SAMSN1, RAP1A, MS4A1, TYMS, SPP1, PJA2, CASK, MAPK9, RPS6KB1, SQLE, KAT6A, MFN1, RNF146, ACTR2, CD69, DEPTOR, SLCO2B1, ANXA7, CD47, API5, ANKRD12,
ABI1, GCNT1, ZIM2, PTPN22, RPS19, AKTIP, HIPK1, CLEC2B, CAPN7, COPB1, EIF4A2, APPBP2, SLC39A6, MAP3K2, TCAF1, GRHL2, TXNIP, FGA, YWHAB, OSBPL9, MED1, RC3H2, NAPG, AKAP11, FOLR2,
CYTIP, EXOC5, ESRP1, FGG, THAP12, ERBB3, KDM5B, EED, UBE2H, MPZL1, CLEC4M, TSHB, CHST4, RSF1, MATR3, DUSP10, LAPTM5, HOXB2, C2CD2L, FZD6, ETS2, ABCD3, UFL1, PMAIP1, PLA1A,
SMAD5, FGF9, PABPC1, CTAGE9, DLAT, CWC25, HSP90AA1, SLBP, PPP1R16B, CCL21, SUMO1, CRYZ, ACTB, COX6C, ALDH6A1, ZDHHC13, TP53BP2, TM2D1, USP14, EIF3M, OPA1, SOX4, HOXB3, GAB2, ATP6V1H,
GPNMB, SEC62, ZNF274, TNS1, ROCK1, EDEM3, NUDT21, SEC14L1, EPS15, FCGR2B, MAN1A1, PLSCR1, C7, RPS6KA5, CD22, TAF1D, IRF8, STOM, IQSEC3, CFI, CLNS1A, RBM4, GOLIM4, NSD3, FLI1,
UBR5, DPP3, ANKHD1, SP100, CPD, FH, SLC11A2, CALCRL, CYLD, CCL14, ATP6V1B2, GH2, GMCL1, FCHO1, EFCAB14, CAND1, ZNF195, MYCBP, CSNK1A1, SNTB1, ZMYND11, PPP1CB, ATRN, AKAP13, ATP6V1A,
SDHD, SAMD9, ASH1L, JAG1, TNC, SERPINB10, PCYOX1L, TUT4, STX7, WDR26, RBL2, IL1RAP, NTS, CCNA1, METAP2, FGL1, RPL5
